Gene list: RPL22L1
Species: Homo sapiens
Database: Harmonizome dataset LINCS L1000 CMAP CRISPR Knockout Consensus Signatures
Description: ribosomal protein L22-like 1.  (NCBI Entrez Gene Database, 200916)
Link: https://ncbi.nlm.nih.gov/gene/200916
Set type: gene perturbation
Association: gene-gene associations by differential expression of gene A following perturbation of gene B
Measurement: gene expression by L1000 assay

Increased expression (250):
USP7, DNMT3A, CHPT1, FABP5, GPM6B, S100A10, ARPP19, MSX1, S100A7, LY6D, SPRR1B, ESRP1, PI3, CEACAM5, SERPINB4, KRT6A, MMP12, NDRG1, RALB, RELB, SPRR2B, SPRR3, EGR1, HSP90AA1, SCD5,
TFF3, IKBKE, RPS4Y1, KRT20, GPA33, SERPINB3, LRP4, CEACAM1, RBM34, S100A2, TNC, SPRR1A, KBTBD11, TRIM22, VLDLR, TRIM29, LAMC2, NTRK2, SPTBN1, ISG20, SIRT3, SERPINA3, DSG3, EEIG1, ABHD17B,
KRT17, KRT6B, RSRC2, CXCL8, POU4F1, LRRN3, SYNE3, SYBU, TCN1, S100B, PSAT1, LEF1, AIM2, TMPRSS11E, PNISR, CNOT4, KLK13, GCH1, ITGA6, TRH, SERPINB5, FABP4, FGFBP1, COQ8A, TFF1,
GLUL, TGFBR2, ZC3HAV1, CSTB, TPD52L1, EIF2S3, CEACAM6, ENO2, PLP1, SRSF1, HSPD1, SPINK5, MYH11, CCL14, COCH, CDH3, KRT13, TBX3, TENT5A, PMP2, COL15A1, DEFB4A, ELL2, LMO3, RET,
MYBPC1, RBBP4, MKNK2, XPO7, FERMT1, PTPRZ1, IL32, KDM5D, MALL, HSPH1, TMPRSS4, CA12, KRT14, MEP1A, GAPDH, MAP7, FXYD3, TP63, C1S, PRPH, ALDH5A1, KIF5C, MIA, ASXL2, ANXA2P2,
MFAP4, PHLDA1, PCDH9, BMP7, DNAJA1, FBLN1, EIF1AY, CLCA4, B4GALT4, GABPA, PLA2G2A, TMPRSS11D, PODXL, GPX2, MDM2, SERPINH1, CASK, GALNT12, TGFBR3, GCNT3, FMOD, MMP3, NAPG, DCTN4, SLC16A1,
XBP1, OAZ1, AMDHD2, IRF8, TAGLN, MME, MUC5B, OPHN1, ANK2, ACTA2, GAP43, FLNA, PLCB4, BHLHE41, GSPT1, RANBP2, TSPAN1, SOX4, PPP4R3A, GAB2, PAQR6, PCSK5, HSPE1, SLC35F2, EXOC5,
APOD, SNHG14, RBM25, PUM2, CARMIL1, CD55, ENOPH1, CLIP1, PEBP1, MYO5C, TYR, STAT1, EGLN1, H3-3B, ODAM, NOLC1, TCF4, PDE4B, ADAM10, TCTN2, TAOK3, HERPUD1, TMEM135, FAM222B, HSPA8,
NAMPT, KRT16, HACD3, NOX1, ATP1A2, FA2H, APLP2, OAS3, CDX1, IVL, AEBP1, PLCG1, OCA2, EDNRB, IRF4, POSTN, GUCY2C, TMPRSS2, CLDND1, SNCAIP, SPR, CHORDC1, ANOS1, SFRP1, CFD,
PSIP1, HMOX2, MCCC2, AKR1B10, SET, HSP90AB1, RHCG, UIMC1, ECPAS, CH25H, TFDP1, ASAP1, ATP1B3, CDH17, CCL18, ALDH7A1, DDX5, LAMB3, TARBP1, RBM6, FASTKD5, MGP, IDH3A, ARHGEF12, GNA13

Decreased expression (248):
TM9SF3, NMU, ARHGAP29, HTRA1, CLU, CTNND1, DEGS1, VNN1, ADAM9, SCGB1D2, DEFB1, RAB13, FST, SCGB2A1, ANPEP, CD40, AKR7A2, SLC3A1, GPX3, ALCAM, TUBA1A, AMIGO2, ABCC4, CEBPA, ZFPM2,
FTH1, APMAP, ARMCX2, TIMM22, VTCN1, TNNT1, SCG5, VCAM1, AHR, NPTX2, RNASE6, CD300A, CTSD, WBP1L, IL7R, SAMSN1, DSE, GUCY1A1, CLGN, WT1, GIMAP6, LPAR6, ACSL4, ICAM2, EVI2A,
KLK5, CFB, GUCY1B1, TFPI, BLNK, ARRB2, ANXA4, LCN2, CYBRD1, NIBAN1, MGAM, ARNT2, G6PD, IARS2, PLXNB2, GNG11, RTN2, MSLN, TFAP2A, CTBP2, SHB, TFR2, ADGRF5, LDOC1, KRT19,
EMX2, ATP10D, KRT23, LYPD1, TIMP1, HNMT, TUBA4A, NELL1, PLA2G4A, AKR7A3, FCGR2B, TLN1, EFNB2, PLAAT4, TGFB1, SFXN3, RNASE1, PDGFC, DPYD, DGKZ, TDO2, TES, FXYD2, SDC4, IGFBP1,
CRP, IDH2, TRIM8, IL1R1, ARHGAP22, BBX, TIPRL, FUT1, PCK1, KCTD12, TFPI2, NRGN, PEG3, PRKACB, GPR137B, FJX1, BAD, GUK1, CPVL, CXCL9, JCHAIN, ADGRE2, FPR1, PDGFRA, LST1,
CD36, S100A8, HABP2, XIC, PID1, HMGA1, IRAK3, PLAAT1, NUAK1, CFH, FAM114A1, ISYNA1, ACVR1, GATA6, TAX1BP3, NXN, FGL2, MARCHF1, ABHD6, CPM, ADD3, SH3BGRL, LAPTM4B, TSPAN12, GPNMB,
LEPROTL1, PRG2, IFNAR1, SPCS3, FCER1A, GNAS, ZBTB18, CD4, MEST, CD7, MOSPD1, EPHX1, DIPK1A, LMO2, PAPSS2, LEPR, NVL, ZFP36L1, HDAC9, TSPYL5, CPS1, TRAPPC4, KCNE4, GINS1, PDP1,
AZGP1, BCHE, HELLS, SLC25A11, PRKAR2B, PHTF2, NDUFB8, ID1, MXRA7, CTSK, CYBB, APOBEC3G, SCGB2A2, CSF2RA, GRAMD1C, CDR2L, RTN1, TPST2, CLEC3B, ZDHHC4, SMURF2, ENPEP, SLC38A1, FOLR1, C1orf54,
PRKCI, IFNAR2, KCNJ16, SPART, RNF115, RECK, MUC16, DCAF10, PTGER2, C5AR1, LDLRAD4, BASP1, VEGFC, TBC1D9, IGSF6, PTPRC, RAP1GAP2, DDIT4, ARG1, MYO1F, KRAS, RNF5, KMO, PLEKHF2, NID2,
EDNRA, CALHM2, MGLL, CCN6, GSTM3, FPR3, FBXL2, SLC37A4, PPP1R3C, PROM1, CERK, TEX30, RIN2, FGFR3, EVI5, LIMCH1, SMARCD3, LGALS1, TACSTD2, KLHL21, KLHDC3, CYP1B1, MBL2
